Set: Linsidomine
Species: Homo sapiens
Database: Enrichr library LINCS L1000 Chem Pert Consensus Sigs
Set type: genes differentially expressed after treatment with a drug or compound
Resource: https://maayanlab.cloud/sigcom-lincs/#/Download

Up-regulated or higher (245):
ABCA3 ACACA ACSL1 ADAM23 ADAMTS3 AEBP1 AGO3 AGPAT5 AHNAK2 AMDHD2 AMIGO2 ANKRD11 ANOS1 ANPEP APBB2 APOD ATAD2 ATP1A2 ATXN7 BACH2 BAZ2A BCAP31 BCHE BCOR CANT1
CAPRIN2 CCDC86 CCL19 CCNE2 CCNF CD81 CDC20 CDCA3 CENPF CHD4 CHD7 CHD9 CHST11 CHTOP CKAP2 CNPY3 COL16A1 COL4A1 COL4A2 COL9A2 CSRP1 CTBP2 CTPS1 CUL3 CXCL14
DBF4 DCLK1 DDX11 DDX39A DDX3X DEGS1 DKC1 DLD DNAJA3 DNAJB6 DOCK10 DST DTL EDRF1 EIF3B EIF4G1 ELAC2 ELANE ENTPD4 EPB41L3 FADS2 FADS3 FBN2 FBXO21 FEN1
FLRT3 FNDC3B FOXJ3 FOXM1 FRY FZD2 G0S2 GAB2 GABRE GOLM1 GRB14 GTSE1 HERC1 HERC2 HMGN3 HNRNPA1 HNRNPA2B1 HNRNPAB HNRNPH3 HNRNPM HNRNPR HOMER2 HOXB6 HOXC10 HOXC6
HSPB8 ICMT IRAK1 ISL1 ITIH5 JMJD6 KIF5B KLK2 KLK3 KMT5B KRT18 L1CAM LAMP5 LEF1 LGALS3BP LGR4 LPL LUC7L3 LY6E MACF1 MAMLD1 MAOB MAP4K5 MATN2 MCM10
MCM3 MED1 MIA MMP2 MPPED2 MRPS2 MTCL1 MTUS1 NAA15 NAV2 NBPF10 NCAPD3 NEFH NFATC3 NID1 NNMT NOTCH2 NOTCH2NLA NR2F6 NR4A2 NUP188 NUP85 NUSAP1 NVL OGN
OSBPL10 PAFAH1B1 PAX5 PAXIP1 PCDH9 PDZRN4 PIK3C2B PITRM1 PLAAT3 PLCB3 PLEKHA5 PLK1 PMP22 PNISR PNN POLR3E POSTN PPP1R1A PRC1 PRDX2 PRKCA PRPF3 PTCH1 PTGDS RABEP2
RASL12 RBM26 RBM6 REEP1 RET RHOBTB3 RNH1 RPL10 RTN1 RUFY3 SACS SCAF4 SCRIB SCUBE2 SFRP1 SGPL1 SIDT2 SIX1 SLC20A1 SLC24A3 SLC35D1 SLIT2 SLTM SMARCC2 SMC1A
SNX1 SOX11 SRGAP2 SRRT STAG2 STAP1 STIP1 SUSD5 SYNM TACC2 TACC3 TAF15 TAGLN TARDBP TBL1X TCN1 TENT4A TGFB3 TGFBI TIMP1 TIMP4 TMCC1 TMEM100 TMEM255A TMX4
TNC TNS1 TOP2A TUBB4B TUBB6 TUBG1 TUBGCP3 UBR4 UCP2 USP3 USP7 VCPKMT WBP11 WWC3 XPO7 YME1L1 ZBTB20 ZC3HAV1 ZDHHC17 ZHX2

Down-regulated or lower (237):
ABLIM1, ACKR3, ACOT9, ACOX2, ACTA2, ADD3, ADM, AIF1, AK4, AKR7A2, ALCAM, AP3S1, AREG, ARHGAP26, ATF3, ATP10B, B3GNT2, BCL2A1, BET1, BEX4, BHLHE40, BIK, CASP10, CCL20, CCNB1IP1,
CCNG1, CD300A, CD3E, CD48, CD52, CD86, CDKN1A, CEACAM5, CEACAM6, CEMIP, CHCHD2, CHMP5, CLCA1, CLCA4, CLDN10, CLDN7, CLEC2B, CLIC1, COMMD10, COQ10B, COQ8A, COX7B, COXFA4, CRK, CRYL1,
CSTA, CSTB, CTSS, CXCL12, CXCL2, CXCL3, CXCL8, DAXX, DDIT4, DEFB1, DEPP1, DHRS9, DKK1, DLK1, DMBT1, DNAJC12, DOK5, DRC9, DUOX2, DUSP5, EAF2, ECM1, EIF1AY, EIF3I, EMX2,
ENTPD1, ESD, ETHE1, EVI2A, F2R, F2RL1, F3, FABP7, FAM162A, FCGBP, FGFR3, FGFR4, FKBP1B, FOLR1, FST, FUCA1, FXYD3, FZD1, GALNT12, GCA, GJA1, GMDS, GNAI1, GNG11, GPX1,
GPX2, GSTM3, GSTO1, GSTZ1, GTF2H5, HDAC9, HMGCL, HNMT, HOPX, HSD17B8, ICA1, ICAM2, ID1, IFITM1, IFT20, IRF6, ISG20, ITGAE, ITM2A, JAG1, KCNJ2, KLF4, KRT13, KRT19, KRT20,
LAMP3, LBH, LEFTY1, LITAF, LSP1, LST1, LXN, LY75, LY96, LYRM4, MAFF, MAL, MALL, MARCKS, MEF2C, METRN, MLF1, MMD, MMP1, MMP12, MRPS16, MRPS33, MSMO1, MT1F, MT1H,
MT1HL1, MUC4, MYB, NDUFB5, NDUFS4, NEU1, NMRK1, NRN1, NT5E, P4HA1, PADI2, PDK1, PDP1, PECR, PEG3, PF4, PFDN4, PFKL, PLAGL1, PLGRKT, PLIN3, PLK2, PPA1, PRDX4, PRKCH,
PRKCQ, PRPS2, RAB32, RARRES1, RBM47, RBP1, RCBTB2, RELN, RGS10, RHOB, RMND1, RNASE1, RPA3, RPL36, RPS17, RPS27L, RPS4Y1, RSL24D1, RTP4, S100A14, S100A7, S100A8, S100A9, SAT1, SELENOW,
SERPINB2, SERPINI1, SF3B5, SH3GLB1, SKAP2, SLC17A5, SLC2A10, SMAGP, SPINK2, SPRR3, SPRY1, SQOR, STAP2, STXBP2, TCEAL9, TFDP2, TFPI, THBS1, TIMM8B, TM4SF1, TMEM38B, TMEM47, TNFAIP3, TNFRSF11B, TNFSF10,
TNNT1, TPM4, TREM1, TSPAN31, UBL5, UQCR11, UQCRQ, VWA5A, WIF1, ZMAT3, ZNF665, ZNF91
